Organism: Homo sapiens
Source: Harmonizome dataset Tahoe Therapeutics Tahoe 100M Perturbation Atlas
Set type: drug perturbation
Association: gene-drug perturbation associations by differential expression of gene following drug perturbation
Measurement: gene expression by RNA-seq

Increased expression (100):
- NFAT5 (nuclear factor of activated T cells 5)
- SCD (stearoyl-CoA desaturase)
- EGFR (epidermal growth factor receptor)
- EEF2 (eukaryotic translation elongation factor 2)
- HDAC9 (histone deacetylase 9)
- ADAM10 (ADAM metallopeptidase domain 10)
- GBE1 (1,4-alpha-glucan branching enzyme 1)
- PDE4B (phosphodiesterase 4B)
- LPP (LIM domain containing preferred translocation partner in lipoma)
- B3GALT1 (beta-1,3-galactosyltransferase 1)
- EZR (ezrin)
- ENO2 (enolase 2)
- FLNB (filamin B)
- PRRC2C (proline rich coiled-coil 2C)
- KMT2E (lysine methyltransferase 2E (inactive))
- SOX6 (SRY-box transcription factor 6)
- PDE4D (phosphodiesterase 4D)
- MLLT10 (MLLT10 histone lysine methyltransferase DOT1L cofactor)
- IMMP2L (inner mitochondrial membrane peptidase subunit 2)
- EEF1A1 (eukaryotic translation elongation factor 1 alpha 1)
- DSCAM (DS cell adhesion molecule)
- CPED1 (cadherin like and PC-esterase domain containing 1)
- NPAS2 (neuronal PAS domain protein 2)
- VCL (vinculin)
- SRRM2 (serine/arginine repetitive matrix 2)
- CRIM1 (cysteine rich transmembrane BMP regulator 1)
- RBMS3 (RNA binding motif single stranded interacting protein 3)
- CCNL1 (cyclin L1)
- MED13 (mediator complex subunit 13)
- HIVEP2 (HIVEP zinc finger 2)
- N4BP2L2 (NEDD4 binding protein 2 like 2)
- PPP3CA (protein phosphatase 3 catalytic subunit alpha)
- SMYD3 (SET and MYND domain containing 3)
- RPL3 (ribosomal protein L3)
- ANXA1 (annexin A1)
- FAT1 (FAT atypical cadherin 1)
- PYGB (glycogen phosphorylase B)
- CACNB4 (calcium voltage-gated channel auxiliary subunit beta 4)
- RNF145 (ring finger protein 145)
- ITGB1 (integrin subunit beta 1)
- PPP2R2A (protein phosphatase 2 regulatory subunit Balpha)
- CITED2 (Cbp/p300 interacting transactivator with ED-rich tail 2)
- ENOX1 (ecto-NOX disulfide-thiol exchanger 1)
- PTPN14 (protein tyrosine phosphatase non-receptor type 14)
- HMGCS1 (3-hydroxy-3-methylglutaryl-CoA synthase 1)
- RPS6KA3 (ribosomal protein S6 kinase A3)
- PHF3 (PHD finger protein 3)
- GCNT1 (glucosaminyl (N-acetyl) transferase 1)
- YEATS2 (YEATS domain containing 2)
- ZNF638 (zinc finger protein 638)
- NUP58 (nucleoporin 58)
- PTPRG (protein tyrosine phosphatase receptor type G)
- HSPA8 (heat shock protein family A (Hsp70) member 8)
- TBC1D22A (TBC1 domain family member 22A)
- SAMD4A (sterile alpha motif domain containing 4A)
- NCEH1 (neutral cholesterol ester hydrolase 1)
- BIRC6 (baculoviral IAP repeat containing 6)
- BNIP3L (BCL2 interacting protein 3 like)
- BTAF1 (B-TFIID TATA-box binding protein associated factor 1)
- FHAD1 (forkhead associated phosphopeptide binding domain 1)
- PRELID2 (PRELI domain containing 2)
- WDR43 (WD repeat domain 43)
- ZBTB20 (zinc finger and BTB domain containing 20)
- CAMK1D (calcium/calmodulin dependent protein kinase ID)
- CNOT4 (CCR4-NOT transcription complex subunit 4)
- MYOF (myoferlin)
- TMEM39A (transmembrane protein 39A)
- TMF1 (TATA element modulatory factor 1)
- ASCC3 (activating signal cointegrator 1 complex subunit 3)
- IBTK (inhibitor of Bruton tyrosine kinase)
- FUBP1 (far upstream element binding protein 1)
- SPATS2L (spermatogenesis associated serine rich 2 like)
- ZNF292 (zinc finger protein 292)
- P4HA1 (prolyl 4-hydroxylase subunit alpha 1)
- VPS13B (vacuolar protein sorting 13 homolog B)
- ITSN1 (intersectin 1)
- PDGFC (platelet derived growth factor C)
- SGMS1 (sphingomyelin synthase 1)
- SBF2 (SET binding factor 2)
- ASPH (aspartate beta-hydroxylase)
- RAB27B (RAB27B, member RAS oncogene family)
- SOS1 (SOS Ras/Rac guanine nucleotide exchange factor 1)
- SCAF8 (SR-related CTD associated factor 8)
- AKAP9 (A-kinase anchoring protein 9)
- ZNF608 (zinc finger protein 608)
- PLXNA1 (plexin A1)
- AGAP1 (ArfGAP with GTPase domain, ankyrin repeat and PH domain 1)
- FOXP1 (forkhead box P1)
- GSK3B (glycogen synthase kinase 3 beta)
- MATR3 (matrin 3)
- CALR (calreticulin)
- TRIP12 (thyroid hormone receptor interactor 12)
- EFNA5 (ephrin A5)
- CSF1 (colony stimulating factor 1)
- RPS2 (ribosomal protein S2)
- ECT2 (epithelial cell transforming 2)
- GOSR2 (golgi SNAP receptor complex member 2)
- PHF21A (PHD finger protein 21A)
- RBPJ (recombination signal binding protein for immunoglobulin kappa J region)
- DDX3Y (DEAD-box helicase 3 Y-linked)

Decreased expression (100):
PTMA, HSPA5, GAPDH, TPT1, RPS6, HSP90B1, AHNAK, RPS8, RPLP1, S100A6, HSP90AA1, RPL35A, NAP1L1, TOP2A, RPL34, RPS23, RPS24, RPL19, HNRNPA2B1, WSB1, NUCKS1, RPL12, PABPC1, TMSB4X, RPS27A,
RPL31, MKI67, HSPH1, ARL6IP1, RPS19, EIF1, ENO1, RPL9, EIF4A2, HSPB1, RPS14, HJURP, RPLP0, RPL23, RPS25, HDLBP, TAF1D, RPLP2, CANX, HSP90AB1, CD55, HMGB1, ACTG1, FTL, CALM2,
ABI1, MYL12B, DEK, RPL30, IPO7, ERO1A, KHDRBS1, S100A10, RPL13A, MT2A, RPL26, TPM4, MDM2, TUBB, CSE1L, LOC102724023, VDAC1, MIS18BP1, TXNRD1, RAB3GAP1, MORF4L2, ARID1B, GCLM, HNRNPH1, SOD1,
CENPF, PTGES3, RPL28, RPS20, RPL32, RPS13, DDX18, SPRY1, DIAPH3, CKAP2, MZT1, PNRC1, RPL17-C18orf32, ANLN, AZIN1, RPL8, IRF2BP2, RRBP1, RTN4, SDCBP, TMEM123, RSRC1, CDCA2, MARCHF7, NUSAP1

Gene set: Omeprazole (sodium)_SNU-1
Omeprazole (sodium) perturbation in SNU-1 cell line (Tahoe Therapeutics)
